Organism: Homo sapiens
Source: Harmonizome dataset LINCS L1000 CMAP CRISPR Knockout Consensus Signatures
Set type: gene perturbation
Association: gene-gene associations by differential expression of gene A following perturbation of gene B
Measurement: gene expression by L1000 assay

Increased expression (249):
IKBKE, CXCL8, FABP4, SYNM, MGP, DHRS2, AKR1B10, NTRK2, FCGBP, C3, LGALS13, HS2ST1, BMP4, S100P, SERPINB5, PTCH1, RARRES1, GBP2, HSPA1A, GOLGA8A, ANXA1, EFEMP1, ARID4A, TRIM14, SLC12A2,
CXCL5, PSCA, MAT2A, MAGEA3, ACTG2, GAP43, TCIM, DCHS1, PLP1, PTGS2, ATF3, S100A7, TSPAN7, ARMCX3, LGALS3BP, LYZ, ARL14, HBEGF, LRP4, SELE, GPM6B, ATP1A2, MYO1C, RET, RABGGTB,
PI3, KYNU, MXRA5, C1S, GABRE, DDX21, CNTN1, MMP7, MAL, CASP7, SLC6A14, MTUS1, CDH3, KRT7, PMP2, ALDH1A3, MCAM, IFI16, PITX1, CEBPB, PPARG, TMEM255A, ABCA8, PCSK5, BIRC3,
ARHGDIB, NAMPT, GPX2, LAMB3, ASAP1, SPOCK2, COL15A1, PDE4B, ACTA2, NOLC1, MYBPC1, TMEM100, HEY1, TRIM9, KLK6, TNFAIP3, BHLHE41, IFI44, IL1R1, MAGEA12, POSTN, MFSD1, MCL1, TNFAIP2, DNAJB6,
LCN2, ITM2A, ALDH3A1, LCP1, EDN3, SFRP1, JPT1, IL32, SRGN, FAM13B, EGR2, LMO2, TRH, AKAP12, TFDP1, ATP10B, CHI3L2, F3, KRT23, DMD, RTCA, LAMA3, CCL20, CTSC, CX3CL1,
DKK1, LY6D, COQ8A, PROM1, FABP5, DHRS3, EMC2, SSPN, BCAT1, GRK5, YTHDC2, MMD, WDR7, PODXL, ASCL1, U2SURP, A2M, CLCA4, FGF1, KRT81, PTPRZ1, BST2, CHRNA3, TESC, SP140L,
CD96, ABLIM1, MX1, GBP1, KLK10, SOX10, ABCG2, SH3GLB1, TMPRSS4, SORBS1, NCK1, JMJD6, MCM2, FZD6, SERPINB1, HACD3, TIMP4, PHLDA1, CD55, DLD, ARHGAP32, FERMT1, SNX7, SAMD9, KRT17,
PTBP2, SPRY4, CD3D, BCL10, ZMAT3, SCG5, CDKN1A, C7, CHAC1, PLN, L1CAM, S100A8, ZNF706, SEMA3G, ID3, FABP7, ADGRG2, CANX, STAT3, SRC, SERPINB9, NRCAM, ELF1, CFI, ST3GAL6,
IMPA1, ITK, COX6C, C1R, POP5, ARK2N, KIF2A, CSRP3, UBE2B, OAS1, ARFGEF2, TMED5, ANO1, IFI27, DDIT3, TMX4, MICB, TMOD1, HSPB8, CALCA, SAMD4A, PTDSS1, LCK, ABCC3, GABRP,
RELN, SPINK1, INPP4A, LY75, TAX1BP1, DUSP5, IGFBP5, LMNB1, VILL, SPARCL1, GALNT2, OGT, MSX1, MAGEA4, DEFB4A, PXMP2, B4GALT4, DNAJB4, SLPI, CD53, POLDIP2, PNISR, CD163, TRIM29

Decreased expression (249):
MAP7, TSPAN4, FIS1, RPS4Y1, GNAI1, TPSAB1, ENPP2, TNNT1, CHKB, SIRT3, POLR2L, GPNMB, CRYM, RNASE1, AUTS2, BASP1, CPA3, EFNB2, EMX2, GPX1, AKR7A2, MET, TUBA1A, CXCL9, LDOC1,
CDCA4, BLNK, ECI2, HPN, GJA1, FGFR3, SERPINI1, PERP, NOTCH1, PDGFC, SPINT2, TRIP6, NPC2, SFTPD, DAB2, CTSD, ARG1, SNCA, SFTPC, SH3BP4, DACH1, PHLDA2, PLA2G4A, ALDH8A1, WASHC4,
DSP, PRG2, PPP1R14B, GARS1, FXYD2, PRKCZ, MMP1, SCGB2A1, MLLT3, FST, IFITM2, ARHGAP22, THY1, CEBPA, LGALS2, CTBP2, IDO1, DAPK1, SLC3A1, GAS6, LYRM4, CLDN3, LRRC17, EIF3L, NPY,
HTRA1, RIPOR2, MMP9, BPHL, CD81, PRSS8, PKM, MICAL2, CDC42EP3, RNASE6, LRRC15, SLC37A4, FUCA1, MBL2, JPT2, IMPA2, GLO1, ABCC4, NME4, CCND1, ASRGL1, TCF4, ACSL1, EMP3, TCL1A,
NOTCH2, CCNB1IP1, FASN, CLC, PLEC, SELENOP, EIF1AY, ODC1, MAGED1, BANK1, PLD3, GRWD1, TUBB2A, LMNA, NINJ2, EHD2, PCCA, MFAP2, CD151, ARHGAP29, CYFIP2, FAM149A, PLA2G7, TRIM13, IFNAR1,
PXDC1, IFITM3, SYT1, ARMCX2, HK1, CD52, CD9, HMGB3, PAK1, RABAC1, TLR4, BCAT2, PCK1, ALOX15B, FGGY, CEP15, ORAI3, ISOC2, CCNG2, MXRA7, SCGB1D2, NUDT1, MYB, MRPL23, NDUFA3,
RYBP, COBLL1, PSMD13, TFAP2A, TLK2, STK26, TARP, RNF43, CYBRD1, ENC1, FXYD1, PLPP3, PFKM, ZNF91, ZNF580, ANXA4, GAMT, PTOV1, MACROD1, GNB2, COL18A1, KLK5, ZSCAN18, PLXNB2, TM7SF2,
LSM5, DRAM1, ITGA2B, DEGS1, UBE2S, SLC15A2, SLCO4C1, EPHB4, IRX5, VKORC1, MARCHF1, DDAH1, HOXB6, ATP6V1D, SYNE1, BPI, CYFIP1, SFN, PNKP, SLC25A14, CA2, EXT1, PPP2R1A, ARPC4, PTPRK,
GUCY1B1, SPOCK1, RCAN3, NRGN, KIF5B, GMPR, DEAF1, MYL6B, P4HTM, MPST, MSMB, TRIM28, LGR4, DNALI1, NDUFC1, POLD2, IL7R, HCFC1R1, RASGRP3, EDNRA, IGSF6, PIN1, POLR2D, SLC2A4RG, CAPG,
ACP5, ZNHIT1, HOXC10, VARS1, COMP, ENG, BNIP3, EIF4E2, ECHDC3, PSMB5, RAB13, ERCC1, TMSB15A, SCGB1A1, SDC4, COXFA4L2, DSE, CTSK, FBN2, PACS2, CSF2RA, CAMK1D, SERPINE2, LOXL1

Gene set: MREG
melanoregulin.  (NCBI Entrez Gene Database, 55686)
Link: https://ncbi.nlm.nih.gov/gene/55686
